Gene list: Carbidopa (monohydrate)_HCT15
Species: Homo sapiens
Database: Harmonizome dataset Tahoe Therapeutics Tahoe 100M Perturbation Atlas
Description: Carbidopa (monohydrate) perturbation in HCT15 cell line (Tahoe Therapeutics)
Set type: drug perturbation
Association: gene-drug perturbation associations by differential expression of gene following drug perturbation
Measurement: gene expression by RNA-seq

Increased expression (100):
- HSP90B1 (heat shock protein 90 beta family member 1)
- GBE1 (1,4-alpha-glucan branching enzyme 1)
- HSPA5 (heat shock protein family A (Hsp70) member 5)
- ERRFI1 (ERBB receptor feedback inhibitor 1)
- ERO1A (endoplasmic reticulum oxidoreductase 1 alpha)
- GOLGA4 (golgin A4)
- ZNF292 (zinc finger protein 292)
- PRELID2 (PRELI domain containing 2)
- GFPT1 (glutamine--fructose-6-phosphate transaminase 1)
- OGA (O-GlcNAcase)
- HELZ (helicase with zinc finger)
- YEATS2 (YEATS domain containing 2)
- P4HA1 (prolyl 4-hydroxylase subunit alpha 1)
- GOLGB1 (golgin B1)
- BNIP3L (BCL2 interacting protein 3 like)
- INSIG2 (insulin induced gene 2)
- SRP54 (signal recognition particle 54)
- COPB1 (coat protein complex I subunit beta 1)
- CANX (calnexin)
- P4HB (prolyl 4-hydroxylase subunit beta)
- SEC24D (SEC24 homolog D, COPII component)
- SLCO1B3 (solute carrier organic anion transporter family member 1B3)
- TBC1D22A (TBC1 domain family member 22A)
- FNDC3B (fibronectin type III domain containing 3B)
- MYH9 (myosin heavy chain 9)
- NUP58 (nucleoporin 58)
- PLOD2 (procollagen-lysine,2-oxoglutarate 5-dioxygenase 2)
- UACA (uveal autoantigen with coiled-coil domains and ankyrin repeats)
- FNIP1 (folliculin interacting protein 1)
- TMEM41B (transmembrane protein 41B)
- COPA (coat protein complex I subunit alpha)
- ZC3H11A (zinc finger CCCH-type containing 11A)
- DSCAM (DS cell adhesion molecule)
- BTAF1 (B-TFIID TATA-box binding protein associated factor 1)
- KDM7A (lysine demethylase 7A)
- KMT2C (lysine methyltransferase 2C)
- SEC24A (SEC24 homolog A, COPII component)
- RBPJ (recombination signal binding protein for immunoglobulin kappa J region)
- SEC31A (SEC31 homolog A, COPII component)
- TMTC2 (transmembrane O-mannosyltransferase targeting cadherins 2)
- TNKS (tankyrase)
- CDK19 (cyclin dependent kinase 19)
- PIK3C2A (phosphatidylinositol-4-phosphate 3-kinase catalytic subunit type 2 alpha)
- USP34 (ubiquitin specific peptidase 34)
- RBM26 (RNA binding motif protein 26)
- UBR5 (ubiquitin protein ligase E3 component n-recognin 5)
- ZNF638 (zinc finger protein 638)
- COG6 (component of oligomeric golgi complex 6)
- WDR26 (WD repeat domain 26)
- SPAG9 (sperm associated antigen 9)
- PJA2 (praja ring finger ubiquitin ligase 2)
- NBAS (NBAS subunit of NRZ tethering complex)
- PLAUR (plasminogen activator, urokinase receptor)
- PDIA4 (protein disulfide isomerase family A member 4)
- RNMT (RNA guanine-7 methyltransferase)
- CLTC (clathrin heavy chain)
- GARS1 (glycyl-tRNA synthetase 1)
- FHIP1A (FHF complex subunit HOOK interacting protein 1A)
- SUCO (SUN domain containing ossification factor)
- TMEM39A (transmembrane protein 39A)
- BRWD3 (bromodomain and WD repeat domain containing 3)
- DNAJC3 (DnaJ heat shock protein family (Hsp40) member C3)
- TNFRSF10B (TNF receptor superfamily member 10b)
- PGM3 (phosphoglucomutase 3)
- YME1L1 (YME1 like 1 ATPase)
- KDM6A (lysine demethylase 6A)
- AKAP9 (A-kinase anchoring protein 9)
- CEP95 (centrosomal protein 95)
- ITCH (itchy E3 ubiquitin protein ligase)
- ZMYM2 (zinc finger MYM-type containing 2)
- GSK3B (glycogen synthase kinase 3 beta)
- SEC63 (SEC63 protein translocation regulator)
- RCOR1 (REST corepressor 1)
- UBA6 (ubiquitin like modifier activating enzyme 6)
- PRKRIP1 (PRKR interacting protein 1)
- ZFC3H1 (zinc finger C3H1-type containing)
- MBD5 (methyl-CpG binding domain protein 5)
- ZNF654 (zinc finger protein 654)
- ESRP1 (epithelial splicing regulatory protein 1)
- HMBOX1 (homeobox containing 1)
- AFF4 (ALF transcription elongation factor 4)
- ACBD3 (acyl-CoA binding domain containing 3)
- SMG1 (SMG1 nonsense mediated mRNA decay associated PI3K related kinase)
- ZFAND3 (zinc finger AN1-type containing 3)
- MON2 (MON2 regulator of endosome-to-Golgi trafficking)
- RBM39 (RNA binding motif protein 39)
- FAM117B (family with sequence similarity 117 member B)
- WWC2 (WW and C2 domain containing 2)
- CNOT1 (CCR4-NOT transcription complex subunit 1)
- MORF4L2 (mortality factor 4 like 2)
- PRRC1 (proline rich coiled-coil 1)
- RLF (RLF zinc finger)
- TPR (translocated promoter region, nuclear basket protein)
- XPO1 (exportin 1)
- CTNND1 (catenin delta 1)
- ATM (ATM serine/threonine kinase)
- SEC23A (SEC23 homolog A, COPII component)
- GNAI3 (G protein subunit alpha i3)
- HSD17B12 (hydroxysteroid 17-beta dehydrogenase 12)
- GOLGA2 (golgin A2)

Decreased expression (100):
- GAPDH (glyceraldehyde-3-phosphate dehydrogenase)
- TMSB10 (thymosin beta 10)
- HSP90AA1 (heat shock protein 90 alpha family class A member 1)
- PTMA (prothymosin alpha)
- TPT1 (tumor protein, translationally-controlled 1)
- RPS6 (ribosomal protein S6)
- RPL35A (ribosomal protein L35a)
- RPS8 (ribosomal protein S8)
- FTL (ferritin light chain)
- MT2A (metallothionein 2A)
- RPLP1 (ribosomal protein lateral stalk subunit P1)
- RPS19 (ribosomal protein S19)
- RPLP2 (ribosomal protein lateral stalk subunit P2)
- LOC112694756 (uncharaterized LOC112694756)
- EGR1 (early growth response 1)
- RPL23 (ribosomal protein L23)
- RPL34 (ribosomal protein L34)
- S100A10 (S100 calcium binding protein A10)
- ACTG1 (actin gamma 1)
- RPL37A (ribosomal protein L37a)
- PKM (pyruvate kinase M1/2)
- RPL31 (ribosomal protein L31)
- RPL5 (ribosomal protein L5)
- RPS25 (ribosomal protein S25)
- RPS29 (ribosomal protein S29)
- RPL36 (ribosomal protein L36)
- RPL19 (ribosomal protein L19)
- RPL12 (ribosomal protein L12)
- RPS13 (ribosomal protein S13)
- RPS3 (ribosomal protein S3)
- RPL26 (ribosomal protein L26)
- RPL11 (ribosomal protein L11)
- RPS24 (ribosomal protein S24)
- KRT18 (keratin 18)
- RPS27A (ribosomal protein S27a)
- TPI1 (triosephosphate isomerase 1)
- CALM1 (calmodulin 1)
- RACK1 (receptor for activated C kinase 1)
- RPS15 (ribosomal protein S15)
- ENO1 (enolase 1)
- RPLP0 (ribosomal protein lateral stalk subunit P0)
- RPS10 (ribosomal protein S10)
- FAT1 (FAT atypical cadherin 1)
- PABPC1 (poly(A) binding protein cytoplasmic 1)
- HMGA1 (high mobility group AT-hook 1)
- HLA-A (major histocompatibility complex, class I, A)
- RPS12 (ribosomal protein S12)
- S100A9 (S100 calcium binding protein A9)
- RPL7A (ribosomal protein L7a)
- RPL35 (ribosomal protein L35)
- RPL8 (ribosomal protein L8)
- RPS16 (ribosomal protein S16)
- RPS21 (ribosomal protein S21)
- KRT19 (keratin 19)
- RPL37 (ribosomal protein L37)
- RPS11 (ribosomal protein S11)
- RPS17 (ribosomal protein S17)
- RPL28 (ribosomal protein L28)
- RPL38 (ribosomal protein L38)
- TUBB4B (tubulin beta 4B class IVb)
- RPS14 (ribosomal protein S14)
- RPS27 (ribosomal protein S27)
- FUS (FUS DNA/RNA binding protein)
- RPL32 (ribosomal protein L32)
- RPS23 (ribosomal protein S23)
- EIF1 (eukaryotic translation initiation factor 1)
- MIDN (midnolin)
- RPL27 (ribosomal protein L27)
- RPL13A (ribosomal protein L13a)
- YBX1 (Y-box binding protein 1)
- RPL9 (ribosomal protein L9)
- HLA-B (major histocompatibility complex, class I, B)
- EIF5B (eukaryotic translation initiation factor 5B)
- RPL15 (ribosomal protein L15)
- RPL17-C18orf32 (RPL17-C18orf32 readthrough)
- LDHA (lactate dehydrogenase A)
- KTN1 (kinectin 1)
- RPL27A (ribosomal protein L27a)
- PRDX2 (peroxiredoxin 2)
- PFN1 (profilin 1)
- RPL7 (ribosomal protein L7)
- POTEF (POTE ankyrin domain family member F)
- IFITM3 (interferon induced transmembrane protein 3)
- LMNA (lamin A/C)
- ANXA2 (annexin A2)
- EIF4A1 (eukaryotic translation initiation factor 4A1)
- CCND1 (cyclin D1)
- RPS20 (ribosomal protein S20)
- RPL30 (ribosomal protein L30)
- RPS5 (ribosomal protein S5)
- TIMP1 (TIMP metallopeptidase inhibitor 1)
- HMGB1 (high mobility group box 1)
- LDHB (lactate dehydrogenase B)
- LOC102724023 (glutamine amidotransferase class 1 domain containing 3B)
- NUCKS1 (nuclear casein kinase and cyclin dependent kinase substrate 1)
- KRT8 (keratin 8)
- RPL36AL (ribosomal protein L36a like)
- B2M (beta-2-microglobulin)
- FAF1 (Fas associated factor 1)
- PA2G4 (proliferation-associated 2G4)
